Organism: Homo sapiens
Source: Enrichr library L1000 Kinase and GPCR Perturbations
Set type: genes differentially expressed after knockdown, knockout, mutation or overexpression of the named gene
Resource: https://clue.io/

Up-regulated or higher (300):
RPS18, ELF4, COQ4, NUP62CL, NXPH4, C5AR2, SRPK2, ETAA1, NDUFAF4, ANGEL1, HOXB8, DHX34, WWP2, CABIN1, CDK5R1, EEF1A1, GFRA2, PRRX2, DDX4, ZNF135, GAD2, KLHL35, WSCD2, MGAT5, MREG,
SUGP1, GOSR2, OXCT2, RGS14, ZNF224, RRP12, PXDC1, ARHGDIA, AP5S1, FOXG1, SSX7, HRH2, POFUT2, FAM215A, ZGPAT, GNRH2, RPL27, ADAM7, ADAM30, DAPK2, LTB4R, LIPC, APOOL, USP20, NPHS1,
DLGAP4, KIFC3, ANAPC2, C1orf159, APIP, CMKLR1, ZNF24, LARP7, FRAS1, SLC25A32, KRT75, WAS, MBD2, PIDD1, FGB, ATP6V1G1, STX10, HPCA, CCNT1, PGK2, TNR, PIN4, SERPINA10, IL13RA1, SLC66A2,
KCNG1, MED18, FSTL4, TMEM143, OR2S2, SMG5, KMT2D, RPS12, CCDC57, SYN3, KANSL3, PRPH2, PSMA5, MCAT, LDB1, TRBC2, RECQL5, FAM182B, CFAP43, OR7E156P, PSG2, DUS2, GEMIN7, POLDIP2, ZNF221,
DISC1, OR10H3, HOMER2, RIMBP2, SLC9A3, RAI1, ASCL3, MYF5, DNAJA4, ODZ3, WARS2, TOP3B, ZBTB18, CYP2C19, REN, CDKAL1, KRT12, HMGCL, ZNF764, AKAP5, SHH, ACKR2, BLCAP, TMEM120B, ACSBG2,
ENPP4, GLYR1, KDM5A, USP9Y, JRKL, SYDE1, APBA3, CCDC144A, HAUS2, DXO, COL2A1, CHRND, HPS6, CEP162, BCO1, SLCO4A1, MAP1S, PAK4, MGAT1, SGSM2, FAF2, RPS15A, ZNF74, SKP2, PAX1,
STOML2, DYRK1B, MRTO4, EPCAM, CHN2, ITGBL1, CRHR2, MAX, ITGA9, SLC6A13, NLRX1, DBF4B, RARS1, RRP1, EXOC7, OSBPL7, DRC3, ACTN4, ZNF669, YY2, RAP1GAP, MLST8, CDH7, THRAP3, LRP2,
ARMCX5, PRKD2, ATP8B1, AGRP, ZNF695, UFL1, KIF21B, NPHP4, ABCD1, SH2D1A, PTPN21, ZC3H7B, CRK, CHN1, EEF2KMT, GRK6, USP34, ARMC6, DLGAP2, PAX2, PEX11B, NTAN1, MGC13053, PMVK, GRM8,
TAOK2, GRM2, ATG9A, GPR4, WIZ, SYK, INO80D, MYO9B, ADRA1B, NCAPH2, ERICH1, LOC100506162, TAX1BP3, COLQ, LARP4B, KCNQ4, DTNB, CLXN, APEX1, CYTH4, NDUFB3, KLHL25, ARHGEF16, PLIN2, KLHL29,
ZNF225, WDR62, TP73, TBX6, NBR2, RPS24, PIWIL2, CXXC1, IL36A, GON4L, MXD4, E2F3, ACTMAP, RPL17, BCAS2, KDM3A, MAP3K19, RPLP0, LCT, OR7E14P, APOL5, KCNAB2, RPL41, CASP2, TBCD,
CLUH, CGREF1, NUDCD3, KAT6B, HCG4B, FRMPD4, FASN, JHY, PEG3, EFR3B, PIK3R5, EIF3E, DDO, HIVEP3, CSNK1D, UTP14C, ZNF335, PIGN, SH3GLB2, ASH1L, TAF1C, LIPE, PRICKLE3, VPS53, PGLS,
RCVRN, LRRC37A3, MKRN3, COX16, ST8SIA1, IL4, CCDC177, FLJ11292, CTIF, RPL5, HCG4, RRP7A, RIPOR1, OCLM, PHEX, COL5A2, ZKSCAN8, HOXD9, SLC35E1, DMWD, VENTXP1, ZNF174, KCNJ4, LUZP4, CCDC87

Down-regulated or lower (300):
AAK1, ABL2, ADCY3, ADGRF1, ADH6, AGFG1, AHCYL2, AMELY, AMMECR1, AP3S2, AP4E1, APC2, APLNR, APOM, ARFGAP2, ARL4D, ARMC8, ASAP3, ATG13, ATP5MC3, ATP6V0A2, AZGP1P1, BAG3, BBS9, BICDL1,
BID, BORCS8, BRCC3, BTRC, C1R, CABP5, CAMTA1, CASP4, CAVIN2, CBR1, CCDC134, CCDC68, CCDC82, CCDC86, CCT4, CD40LG, CDC7, CDK13, CDY1, CEBPA, CHIA, CHML, CHRNB3, CITED2, CLCC1,
CLCN2, CLCN3, CLTC, CNIH4, COL18A1, COPS2, CROCCP2, CTDSPL, CYP2B6, CYP3A43, DCTN5, DLEU1, DNAJC3, DNMT3L, DNPEP, DOCK2, DUSP13B, DYNC1H1, EEF1G, EFCAB14, ELF3, ELOVL1, ENTPD2, ERAP2, ERP44,
EXPH5, FAIM2, FAM13C, FAM234B, FARSA, FBXO4, FCF1, FGF23, FH, FMO6P, FRYL, GCM2, GDF10, GDNF, GGCX, GNG11, GNG3, GP5, GPR19, GPR85, GSN-AS1, GYG2, GYS1, H3C1, H4C2,
HAB1, HACD3, HGC6.3, HIF1AN, HIKESHI, HLA-A, HMCES, HMGCS1, HSD17B7, HSD3B1, ICE2, IFITM1, IFNA6, IFT140, IFT46, IKZF3, INSL6, INTS14, INTS6, IPO7, IQCB1, ITGA7, ITGB1, ITPKB, ITSN1,
JADE3, KCNJ3, KCNK13, KDM4C, KIF2A, KLHDC8A, KLHL20, KRT35, KRT84, LDLR, LILRA3, LOC100127886, LOC646934, LPA, LPAR4, LRP10, LRP1B, LUZP2, LYN, MAG, MAGT1, MAP1LC3C, MAP4K2, MAPKAPK5-AS1, MARCKS,
MAS1, MASP1, MCL1, MCM3AP, MIA2, MIA3, MIR9-1HG, MKNK2, MOG, MORC1, MR1, MRPS27, MTMR7, MTX2, MYOZ3, NAALAD2, NABP1, NBL1, NDUFB1, NENF, NFKB1, NFKBIA, NIN, NOP14-AS1, NOVA1,
NPAP1, NPEPPS, NRP1, NRTN, NUDT9, OAS1, ODAD2, OLFM1, OMG, OPN3, OR52A1, OR5I1, OSGIN2, PAGR1, PAK1, PANX1, PBX3, PCDHGC3, PCSK6, PDE8A, PHC3, PI4K2A, PIK3C3, PIR, PKP4,
PLAT, PMCHL1, POLR2C, PPIA, PPIC, PPP1R17, PPP2R5A, PRSS22, PSEN2, PSG1, PTPN12, PTPRJ, RAB6A, RAB9BP1, RAD51D, RBM7, RCL1, REEP1, RIF1, RPAIN, RPL21, RPLP2, RPS14, RPS28, RPS2P45,
RPS5, RUNX2, RWDD3, S1PR5, SARDH, SCAND2P, SCAPER, SCNN1G, SDF2L1, SEC22A, SEC61A1, SERGEF, SERPINB9, SH3GL3, SLC24A2, SLC25A4, SLC2A4, SLC35B1, SLC5A4, SLCO1A2, SMPD1, SNAP25, SNAP91, SNX6, SOX4,
SPATA31F2P, SPICE1, ST3GAL6, STAMBPL1, STK25, STX2, TAAR2, TAAR3P, TAF1A, TAS2R13, TAS2R4, TBC1D29P, TEX264, TFDP1, TGFBR2, TIMELESS, TIMP1, TM7SF2, TMEM144, TMEM209, TMEM62, TMLHE, TOR1A, TRGV5, TRPC3,
TRPM3, TSC22D2, TSPAN3, TTC22, TTPA, TTPAL, TUBGCP5, TWF2, TXNRD3, UBA7, VLDLR, WIPF1, YIPF6, ZBTB16, ZCCHC24, ZFAND5, ZFY, ZFYVE21, ZNF355P, ZNF41, ZNF484, ZNF652, ZNF675, ZPR1, ZZEF1

Set: PIK3CG knockdown 96h A375
